BRD-A25687296_-666_A549_6.0_h_10.0_um
Homo sapiens, Harmonizome dataset LINCS L1000 CMAP Signatures of Differentially Expressed Genes for Small Molecules

Set type: small molecule perturbation
Association: gene-small molecule associations by differential expression of gene following small molecule perturbation
Measurement: gene expression by L1000 assay

Increased expression (149):
1060P11.3, AHR, AMOTL2, AOX1, AQP3, AREG, ARHGAP29, ARID4B, ATF3, ATP1B1, AZGP1, BCL3, BCL6, BHLHE41, BIK, BIRC3, BTG1, BTG2, CADM1, CAST, CCL2, CCL20, CCN1, CCN2, CCNL1,
CD9, CEBPD, CGRRF1, CHIC2, CILP, CITED2, CLK4, CLU, CMAHP, COL10A1, CXCL2, CXCL8, CYLD, CYP1A1, CYTH1, DEPP1, DMTF1, DNAJB2, DUSP1, DUSP5, DUSP6, EFNA1, EGFR, EGR1, EMP1,
ETS1, FILIP1L, FN1, FOS, FOSB, GADD45A, GADD45B, GATAD1, GATM, GEM, H1-2, H2AC6, H2BC5, H2BC8, HBEGF, HBP1, HES1, HMGCS1, HSD11B1, ICAM1, ID2, IER2, IER3, IGFBP7, IKBKE,
IL6, ING3, IRF1, JUN, JUNB, KDM5B, KLF10, KLF2, KLF6, KLF9, KMO, KRT5, KYNU, MAFF, MAP3K8, MCL1, MGP, MSMB, MTSS1, NFE2L2, NFIL3, NFKB2, NFKBIA, NFKBIE, NIBAN1,
NR4A1, NR4A2, NR4A3, PELI1, PER1, PHLDA1, PIK3IP1, PPFIBP2, PPM1D, PPP1R15A, PSPC1, PTBP2, PTGS2, RELB, RGCC, RGS5, RHOB, RIPK2, RND1, RSRC2, SAMD4A, SCYL3, SDC4, SFTPB, SLC2A6,
SLC31A2, SOCS3, SOX9, SPINK1, SPRY1, SRSF7, SWAP70, TACSTD2, TCIM, THBS1, TIPARP, TKTL1, TLK2, TNFAIP3, TSC22D1, TSC22D3, TUBB2A, TUFT1, TXNIP, VEGFA, WSB1, ZDHHC11, ZFP36, ZNF274

Decreased expression (66):
MTDH, HSPA8, CSRP1, OLFM4, SLC7A1, NQO1, TNNT1, TSPAN13, WSB2, TLCD3A, KAZN, GCLM, OXTR, MNDA, GALNT12, TPD52L1, HMOX1, BCHE, CDC25A, PDGFA, RPS27L, PPP1R14B, USP7, TBC1D4, TMEM164,
ECI2, ENDOD1, TSKU, SCD, DNAJB1, B3GNT1, TUBB, KBTBD11, AGPAT5, CA12, FKBP9, HSPA1A, CCDC92, SLC25A6, PDXK, EIF2S3, FABP5, MLEC, MARCKSL1, CAMK2N1, CCNG1, SLC39A4, ATP1B3, S100A12, ME1,
LBR, DBN1, SLC52A2, TMEM97, SPCS3, SLC7A11, SEL1L3, PFN2, LMO2, RNASET2, IMPA2, HSPH1, SKP2, BLTP2, MPZL1, CPS1
